Set: BRD-A47816767_-666_VCAP_6.0_h_10.0_um
Species: Homo sapiens
Database: Harmonizome dataset LINCS L1000 CMAP Signatures of Differentially Expressed Genes for Small Molecules
Set type: small molecule perturbation
Association: gene-small molecule associations by differential expression of gene following small molecule perturbation
Measurement: gene expression by L1000 assay

Increased expression (59):
- HERPUD1 (homocysteine inducible ER protein with ubiquitin like domain 1)
- SLC2A1 (solute carrier family 2 member 1)
- CFH (complement factor H)
- RGS1 (regulator of G protein signaling 1)
- CD200 (CD200 molecule)
- ACKR3 (atypical chemokine receptor 3)
- FAM162A (family with sequence similarity 162 member A)
- UCHL1 (ubiquitin C-terminal hydrolase L1)
- NARF (nuclear prelamin A recognition factor)
- ORC1 (origin recognition complex subunit 1)
- SCD (stearoyl-CoA desaturase)
- CD300A (CD300a molecule)
- PLOD2 (procollagen-lysine,2-oxoglutarate 5-dioxygenase 2)
- GPI (glucose-6-phosphate isomerase)
- PTPRK (protein tyrosine phosphatase receptor type K)
- MXI1 (MAX interactor 1, dimerization protein)
- NDRG1 (N-myc downstream regulated 1)
- ALDOC (aldolase, fructose-bisphosphate C)
- RARRES2 (retinoic acid receptor responder 2)
- 1060P11.3
- AK4 (adenylate kinase 4)
- DDIT4 (DNA damage inducible transcript 4)
- SQLE (squalene epoxidase)
- ENO1 (enolase 1)
- BNIP3 (BCL2 interacting protein 3)
- NRCAM (neuronal cell adhesion molecule)
- RRAGD (Ras related GTP binding D)
- CYBA (cytochrome b-245 alpha chain)
- CADM1 (cell adhesion molecule 1)
- HK2 (hexokinase 2)
- SLC6A8 (solute carrier family 6 member 8)
- BHLHE40 (basic helix-loop-helix family member e40)
- SOX4 (SRY-box transcription factor 4)
- FEZ1 (fasciculation and elongation protein zeta 1)
- VEGFA (vascular endothelial growth factor A)
- BMP2 (bone morphogenetic protein 2)
- ZNF292 (zinc finger protein 292)
- ENO2 (enolase 2)
- HSPA6 (heat shock protein family A (Hsp70) member 6)
- KDM3A (lysine demethylase 3A)
- VGLL4 (vestigial like family member 4)
- INSM1 (INSM transcriptional repressor 1)
- HSPA1A (heat shock protein family A (Hsp70) member 1A)
- STC1 (stanniocalcin 1)
- RNASET2 (ribonuclease T2)
- HILPDA (hypoxia inducible lipid droplet associated)
- EGLN3 (egl-9 family hypoxia inducible factor 3)
- MYH11 (myosin heavy chain 11)
- HMOX1 (heme oxygenase 1)
- PECAM1 (platelet and endothelial cell adhesion molecule 1)
- SLC7A11 (solute carrier family 7 member 11)
- ADM (adrenomedullin)
- PGK1 (phosphoglycerate kinase 1)
- HEY1 (hes related family bHLH transcription factor with YRPW motif 1)
- PFKFB3 (6-phosphofructo-2-kinase/fructose-2,6-biphosphatase 3)
- P4HA1 (prolyl 4-hydroxylase subunit alpha 1)
- COL11A1 (collagen type XI alpha 1 chain)
- CORO1A (coronin 1A)
- SCGB2A1 (secretoglobin family 2A member 1)

Decreased expression (37):
ALDH1A1 ANPEP AQP3 BAZ1A CCNA2 CCNF CDC25B CDKN3 CEBPA CHPT1 CST3 CTPS1 CYP1B1 FBP1 FPGS GATA2 HES1 IGFBP3 IGFBP6 IRX5 KIF20A MSL1 MYC NET1 NOP56
PLA2G7 PSD3 PTX3 RFX5 RRAGA RRS1 S100A8 SERBP1 SNHG32 TM4SF1 TOP2A UBE2C
